Gene list: Spt6 Interacts Nsd2 Interferon-Stimulated GSE97302 1
Species: Mus musculus
Database: Enrichr library RNAseq Automatic GEO Signatures Mouse
Study: GSE97302
Set type: genes differentially expressed between conditions of a GEO RNA-seq study

Up-regulated or higher (250):
Leng1, Grep1, Pdxk-ps, 0610009L18Rik, Tinagl1, Chid1, Acyp2, Frmd8, Rad9b, Emc3, Lrrc51, Ndfip2, Niban1, Tkfc, Cd68, Dusp3, Col8a1, Igfbp6, Tspan31, Tecta, Rnh1, Scnn1a, Atp6ap2, Vps53, Tmem203,
Gdpd1, Slc7a7, Plekhb2, Slc19a2, Rasgrp4, Sgpl1, Clec2e, Jade1, Noxred1, Ifi30, Col11a2, Pgrmc1, Cgrrf1, Chp1, Klra2, GM10717, Usp50, Gm6644, Sgsh, Pon2, S100a5, Pmel, Dtwd1, Mknk2, Gde1,
Il12rb2, Carhsp1, H2bc21, Pttg1ip, Glb1, Ap4s1, Gm20493, L3mbtl1, Ppbp, Ppp1r3f, Cd63, Gtf2h5, Gla, Dnajb9, Wipi2, Hsf2bp, Pip5k1a, Man2b1, 1700056E22Rik, Trim72, Tfip11, Serpini1, Tmem260, Nceh1, Krt86,
Dusp14, Gba1, Vmn2r13, Akr1b1, Il18r1, Cln5, Ethe1, Emc7, Lpxn, Nt5c1b, Tincr, Aoc2, Pygm, Tmem43, Spg21, Ppif, Uqcc5, Thpo, Sstr4, Nfkbia, Skint6, Gabarapl2, Cdkl3, Lrpap1, Nup210l,
Slc17a6, Atp6v0b, Atp6v1f, Neto2, Gns, Aamp, Tprg1l, Plekhm1, Elavl3, Gm20521, Thap6, Glmp, Eno3, Skint5, Prss27, Adss1, Tbc1d10c, Ogfod2, Lpar2, Itgb7, Rimbp3, Gpalpp1, Ormdl2, Por, Gm18609,
Slc18a1, Tmem116, Itga7, Saraf, Tma7, Atf6, Retreg3, Atp8b4, Lpcat2b, Tgoln1, Lamp1, Tmem38a, Ctsb, Chchd2, Pard6b, Gpr61, Serpinb9b, Paf1, Tmbim4, Nfs1, Zfp474, Ankrd24, Nabp1, Tbc1d22a, Pip4k2c,
Fscn2, Atg9b, Rhbdl1, Steep1, Sumf1, Mcfd2, Crabp2, Acox1, Cbx4, Tmbim6, Zbtb32, Prkar1b, Sugct, Olfm2, Map1lc3b, Kif5a, Cd93, Asic3, Lmbrd1, Tmem202, Gnptg, Oplah, Txndc15, Phaf1, Uroc1,
Spag6, Lbx2, Cetn4, Mslnl, Trappc6a, Cfap69, Tor1b, BC049715, Atg101, Slc15a2, Dnhd1, Sft2d1, Cyp27b1, Ctsl, Col7a1, Slc16a8, Myoz2, Pdpn, Or10v1, Sap18, Ccdc106, Ovgp1, Gp1ba, Myom1, Prkcg,
Spef1, Tmem150a, Ang2, Rps6kl1, Klhl10, Rbks, Scamp1, Rmnd5b, Stom, Emc4, Babam2, Cnppd1, Snx32, Cdkl2, Eps8l2, Cdipt, Chct1, AA415398, Spef1l, Pgam2, Ephx1, Or8b53, Fam174c, Galr2, Yipf4,
S100a3, Cep63, RP23-121M22.6, Cfap96, Slc39a11, GM10718, Apmap, Grpel1, Dnajb11, Mttp, Vwce, Qsox1, Rbm38, 4933406P04Rik, Ctsd, Micu1, Plekhg6, Ramp3, Tollip, Polr2l, Chfr, Ctsz, Lrmda, Dnah10, Dedd2

Down-regulated or lower (250):
1700025G04Rik 2310022A10Rik 2810025M15Rik 4930503L19Rik AC152063.15 Acin1 Adamts12 Ahcyl Aldh1l2 Anks6 Anln Arhgap11a Arhgef19 Aspm Atf4 Aurkb AW822252 Bcl2 Bgn Brsk1 Carm1 Carmil1 Casp8ap2 Cbr2 Ccdc34
Ccna2 Ccnb1 Ccsap Cdc25c Cdca2 Cdca7l Cdca8 Cdkn3 Cdsn Cenpe Cenpn Cenps Cep295 Cfap161 Ckap2l Clasp2 Clmp Cog1 Col11a1 Col27a1 Col6a2 Csrp2 Ctdspl2 Cwc22 Daam2
Dbf4 Ddit3 Ddx39b Dgcr8 Diaph3 Dlgap5 Dmp1 Dpysl2 Dynlt1f Ect2 Edil3 Eif4a-ps4 Emp2 Eri2 Eva1c Exoc6 Exosc8 Ezh2 Fbl-ps2 Fbxo5 Fibin Fignl1 Filip1l Frk Gm10275
Gm10420 Gm10557 Gm11225 Gm13237 Gm15515 Gm18551 Gm3002 Gm4202 Gm6166 Gm6170 Gm8355 Gm8451 Gm9443 Gmnn Gnaz Gosr1 Grb14 Gria1 H1f5 H2ac10 H2ac11 H2ac22 H2ac4 H2ac6 H2ac8
H2bc12 H2bc13 H2bc14 H2bc15 H2bc18 H2bc24 H2bc3 H2bc7 H2bc8 H2bc9 H3c1 H3c15 H3c2 H3c3 H3c7 H4c4 H4c6 Haus4 Hip1 HIST1H2AP Hmgb2 Hmgxb4 Hmmr Idi1 Ints7
Irx1 Itga8 Kif11 Kif15 Kif20a Kif20b Kif23 Kif2c Kif4 Knl1 Knstrn Krcc1 Lgals1 Lgr4 Lig1 Lims1 Lrp5 Lxn Macroh2a2 Mad2l1 Map2 Map3k1 Map4 Mapk11 Mastl
Megf9 Melk Mex3b Mis18bp1 Mki67 Mnd1 Morc4 Mtcl3 Myh10 Naa10 Ncapg Ncapg2 Nedd9 Nr1i3 Nt5dc1 Nuak1 Odf2 Pakap Paqr4 Pard6g Pcdh18 Pclaf Pde6a Pik3cd Pimreg
Pole Ppp2r3a Prdx4 Prpsap2 Prrg1 Prrx2 Ptch1 Ptms Lars1 Pvrig Rabl3 Racgap1 Rad23a Rgs10 Rgs19 Ror2 Ror1 Rpl28 Rpl35 Rpl7a-ps11 Rps8-ps4 Rps8-ps5 Rtl1 Rtl9 Runx1t1 Sbf2
Sec24d Selenoh Sema6a Septin5 Serpinf1 Sgo1 Sgo2a Sgtb Sh3bgrl3 Shisa4 Ska2 Slc38a4 Slc43a1 Smc2 Smc4 Smc6 Smtn Socs2 Spag7 Srgap2 Stk39 Supt6 Tab1 Tacc3 Tbata
Tbc1d4 Tead2 Tenm4 Tgfb1i1 Thyn1 Tnfrsf11b Tpx2 Troap Ttk Tubb5 Tyro3 U2af1 Unk Usp1 Vim Vrk2 Zfas1 Zfp39 Zfp618 Zfp637 Zfp74 Zfp862-ps Zfp9 Zfp90
